# ets 00000000 2008 ovarian cancer cells gof human gpl6244 gse21129 (part 2 of 2)

Organism: Homo sapiens
Source: Enrichr library TF-LOF Expression from GEO
Set type: genes differentially expressed after knockdown, knockout, mutation or overexpression of the named gene
Resource: http://www.ncbi.nlm.nih.gov/geo/

Up-regulated or higher, continued:
MNMIP1, MOAP1, MOB1B, MOB3A, MOB3B, MOCOS, MOCS2, MOCS3, MORC2, MORC4, MORF4L1, MORF4L2, MORN4, MOSMO, MOSPD3, MOV10, MPC1, MPC2, MPHOSPH10, MPLKIP, MPP1, MPP2, MPP7, MPPED2, MPRIP,
MPZL1, MPZL3, MR1, MRAP2, MRE11, MRGBP, MRI1, MRM3, MRPL1, MRPL12, MRPL16, MRPL17, MRPL19, MRPL20, MRPL32, MRPL34, MRPL38, MRPL45, MRPL46, MRPL47, MRPL49, MRPL50, MRPL51, MRPL9, MRPS10,
MRPS11, MRPS14, MRPS17, MRPS21, MRPS23, MRPS25, MRPS27, MRPS30, MRPS35, MRTFA, MRTO4, MSANTD2, MSANTD3, MSH3, MSH5-SAPCD1, MSLN, MSMO1, MSN, MSRB2, MSRB3, MT1HL1, MT2A, MTA2, MTCL1, MTDH,
MTERF1, MTERF3, MTF1, MTF2, MTFMT, MTG1, MTHFD1L, MTIF2, MTM1, MTMR1, MTMR11, MTMR12, MTMR4, MTMR9LP, MTO1, MTRF1, MTRFR, MTRR, MTSS1, MTSS2, MTTP, MTUS1, MTX3, MUC2, MUC20,
MUC4, MUS81, MUSK, MUTYH, MVD, MVP, MXD1, MXRA7, MYADM, MYB, MYBL2, MYBPHL, MYC, MYH10, MYH15, MYH9, MYL12A, MYL12B, MYL6, MYO10, MYO18A, MYO19, MYO1C, MYO9A, MYPN,
MYZAP, N4BP2L1, NAA10, NAA30, NAA50, NAAA, NAB2, NABP1, NABP2, NACC2, NADK2, NAIP, NALCN, NAMPT, NAPA, NARF, NAT10, NAT14, NAV2, NAV3, NAXD, NBAS, NBEA, NBEAL2, NBPF3,
NBPF6, NBR2, NCAPH, NCBP2, NCEH1, NCF2, NCK1, NCK2, NCOA1, NCOA3, NCOA5, NCOR1, NCOR1P1, NCSTN, NDC80, NDOR1, NDRG1, NDRG2, NDRG3, NDUFA6, NDUFA9, NDUFAB1, NDUFAF1, NDUFAF2, NDUFAF5,
NDUFAF7, NDUFB11, NDUFB5, NDUFB6, NDUFB8, NDUFS2, NDUFS3, NDUFS6, NEB, NECAB3, NECAP2, NEDD4L, NEK11, NEK2, NEK6, NELFB, NELFCD, NELFE, NELL2, NEMP2, NENF, NEO1, NET1, NETO1, NEU3,
NEURL4, NEXN, NF1, NFASC, NFAT5, NFATC2IP, NFATC3, NFE2L1, NFE2L2, NFIX, NFKB1, NFKB2, NFKBIA, NFKBIB, NFKBIE, NFKBIZ, NFRKB, NFS1, NFX1, NGFR, NGRN, NHERF1, NHERF2, NHLRC3, NHSL3,
NID1, NINL, NIP7, NIPA2, NIPAL2, NIPAL3, NIPBL, NIPSNAP2, NIPSNAP3A, NISCH, NIT1, NKAP, NKAPP1, NKIRAS1, NKRF, NLRC5, NLRP2, NME1-NME2, NME7, NMNAT1, NMNAT2, NMRAL1, NMRAL2P, NMRK1, NMT2,
NNT, NOA1, NOB1, NOL10, NOL11, NONO, NOP14, NOP2, NOS1, NOTCH1, NOTCH3, NPC1, NPC2, NPHP1, NPHP3-ACAD11, NPHP4, NPL, NPNT, NPR3, NPTN, NPTX1, NQO1, NR1D1, NR1H3, NR2F2,
NR3C1, NR4A1, NRARP, NRBP1, NRDC, NREP, NRF1, NRG1, NRG4, NRIP3, NRM, NRP1, NRP2, NSA2, NSDHL, NSF, NSFL1C, NSG1, NSMCE1, NSMCE2, NSMCE3, NSMF, NSUN2, NSUN4, NSUN5,
NSUN5P2, NSUN7, NT5C3A, NT5C3B, NT5DC3, NT5E, NTAN1, NTN4, NTRK2, NUCLEOLIN, NUDCD1, NUDCD3, NUDT11, NUDT15, NUDT21, NUDT3, NUDT4B, NUDT5, NUDT6, NUDT7, NUF2, NUFIP2, NUMA1, NUMB, NUP107,
NUP155, NUP188, NUP205, NUP210P1, NUP37, NUP42, NUP88, NUP93, NUP98, NUTF2, NXN, NXPE3, NXT1, NXT2, OAS2, OAT, OBSCN-AS1, OBSL1, OCIAD2, ODC1, ODF2, ODF2L, ODR4, OFD1, OGDHL,
OGG1, OIP5, OLFML2A, OLR1, OPA1, OPHN1, OPN3, OPTN, OR2A9P, OR2B6, OR2M2, OR2W1, OR52A4P, OR56B4, OR5AR1, OR5E1P, OR7E14P, ORAI3, ORC1, OS9, OSBPL1A, OSBPL5, OSCP1, OSER1, OSGEP,
OSTF1, OTOP2, OTOP3, OTUD1, OTULIN, OTULINL, OVCA2, OVOL1, OXCT1, OXSR1, P2RX5, P2RX6, P2RY1, P3H1, P4HA1, P4HB, P4HTM, PA2G4, PABPC4, PABPN1, PACC1, PACS1, PADI1, PADI3, PAF1,
PAFAH1B1, PAICS, PAIP1, PAIP2B, PAK2, PAK5, PAK6, PALLD, PALMD, PAMR1, PANK1, PANK2, PANX1, PAPSS1, PAPSS2, PAQR5, PAQR7, PAQR8, PARD3B, PARD6B, PARK7, PARL, PARP11, PARP16, PARP3,
PARP4, PARP9, PART1, PARVA, PATJ, PATL1, PAWR, PAX7, PAX9, PBDC1, PBX1, PBX2, PBX4, PCBD1, PCBD2, PCBP2, PCDH7, PCDHB10, PCDHB13, PCDHB14, PCDHB16, PCDHB9, PCED1B, PCGF2, PCID2,
PCMTD2, PCNA-AS1, PCOLCE2, PCSK5, PCSK9, PCTP, PCYOX1, PCYOX1L, PCYT1A, PDCD1LG2, PDCD2, PDCD2L, PDCD4, PDCL, PDCL3, PDE5A, PDE7A, PDE8A, PDGFA, PDGFC, PDGFD, PDHA1, PDHX, PDIA3, PDIA4,
PDIA6, PDK2, PDLIM3, PDP2, PDPK1, PDPK2, PDPN, PDPR, PDSS1, PDXDC1, PDXK, PDZD2, PDZD8, PEA15, PELI2, PELP1, PER1, PER2, PES1, PEX11B, PEX12, PEX19, PEX2, PEX3, PEX6,
PFAS, PFDN4, PFKFB4, PFKP, PFN2, PGAP1, PGAP2, PGBD3, PGD, PGF, PGK1, PGM1, PGM5P2, PGPEP1, PGRMC1, PHB1, PHB2, PHEX, PHF10, PHF13, PHF14, PHF19, PHF2, PHF20, PHF20L1,
PHF8, PHKA1, PHKA2, PHKB, PHLDA1, PHLPP1, PHOSPHO2, PHRF1, PHYKPL, PI3, PI4K2A, PI4K2B, PI4KA, PI4KAP1, PIAS1, PIAS2, PIAS3, PICALM, PIGA, PIGL, PIGN, PIGO, PIGS, PIGT, PIGU,
PIGV, PIGX, PIK3C2B, PIK3C3, PIK3CB, PIK3R1, PIN4, PIP4K2B, PIP5K1A, PIP5K1B, PIR, PISD, PITHD1, PITPNA, PITPNM1, PITPNM2, PITPNM3, PITRM1, PITX1, PJA1, PKD2, PKIA, PKN1, PKN3, PKP1,
PKP2, PKP4, PLA2G12A, PLA2G15, PLA2G4A, PLA2R1, PLAAT2, PLAAT3, PLAC8, PLAG1, PLAGL2, PLAT, PLAU, PLB1, PLBD1, PLCB3, PLCB4, PLCD1, PLCD3, PLCG2, PLCH2, PLD1, PLEC, PLEK2, PLEKHA2,
PLEKHA6, PLEKHA7, PLEKHF1, PLEKHG3, PLEKHG5, PLEKHH1, PLEKHH2, PLEKHM2, PLK2, PLOD3, PLP2, PLPP1, PLPP2, PLPP5, PLS1, PLS3, PLSCR3, PLSCR4, PLXDC2, PLXNA2, PLXNB2, PLXND1, PMAIP1, PMEL, PMEPA1,
PMF1, PMM1, PMS2P6, PNISR, PNMA1, PNMA8A, PNO1, PNP, PNPLA4, PNPLA6, PNPT1, PNRC1, PNRC2, POC5, PODXL, PODXL2, POFUT1, POGK, POGLUT1, POLA1, POLD3, POLD4, POLDIP2, POLE3, POLE4,
POLH, POLR1A, POLR1D, POLR1HASP, POLR2H, POLR3A, POLR3B, POLR3E, POLRMT, POM121C, POMT2, POMZP3, PON2, POP4, POPDC1, POPDC3, POR, PORCN, POT1, PP2D1, PPARG, PPARGC1B, PPFIBP1, PPFIBP2, PPIC,
PPIF, PPIL2, PPIL6, PPM1B, PPM1F, PPM1G, PPM1L, PPME1, PPOX, PPP1R10, PPP1R13L, PPP1R14C, PPP1R15A, PPP1R18, PPP1R21, PPP1R26, PPP1R35, PPP2R1B, PPP2R2B, PPP2R2C, PPP2R3A, PPP2R5D, PPP3CA, PPP6C, PPT1,
PPT2-EGFL8, PQBP1, PRAG1, PRCP, PRDM1, PRDM10, PRDX1, PRDX4, PRDX5, PRDX6, PRELID2, PREP, PREX1, PRIM2, PRIMPOL, PRKAA1, PRKAB2, PRKAG1, PRKAG2, PRKAR2B, PRKCA, PRKCD, PRKCI, PRKCSH, PRKCZ,
PRKD1, PRKD2, PRKD3, PRKG1, PRMT2, PRNP, PROM1, PROM2, PRORSD1P, PROS1, PRPF38A, PRPF8, PRPS1, PRPS1L1, PRR15, PRRC2A, PRRG4, PRRT1, PRSS23, PRSS50, PRSS8, PRTG, PRXL2C, PSAP, PSAPL1,
PSCA, PSD3, PSMA1, PSMA4, PSMA6, PSMA7, PSMB1, PSMB2, PSMB7, PSMB8, PSMB9, PSMC3, PSMC4, PSMC5, PSMD10, PSMD12, PSMD2, PSMD5, PSMD7, PSME3, PSME3IP1, PSME4, PSMF1, PSMG1, PSMG2,
PSMG4, PSPC1, PSPH, PSRC1, PSTPIP2, PTAR1, PTBP3, PTCD3, PTCH1, PTCH2, PTDSS2, PTENP1, PTGER4, PTGES3, PTGES3L-AARSD1, PTGIS, PTGR1, PTGR2, PTGR3, PTGS1, PTGS2, PTHLH, PTK2, PTK2B, PTK7,
PTPDC1, PTPN12, PTPN13, PTPN14, PTPN20, PTPRE, PTPRF, PTPRK, PTPRM, PTPRU, PTPRZ1, PTRH2, PTRHD1, PTS, PTTG1IP, PTTG2, PTTG3P, PUF60, PUM1, PUM2, PUS10, PUS3, PVR, PWARSN, PXK,
PXMP2, PXN, PXYLP1, PYCARD, PYCR1, PYCR2, PYGB, PYGL, PYURF, QNG1, QPCT, QPCTL, QRICH1, QSER1, QTRT2, RAB11B, RAB11FIP1, RAB11FIP4, RAB14, RAB1B, RAB1C, RAB21, RAB25, RAB26, RAB27A,
RAB29, RAB2B, RAB30, RAB33B, RAB36, RAB38, RAB3B, RAB3IP, RAB5C, RAB7A, RAB7B, RAB8A, RAB9A, RABEP1, RABGAP1, RABGEF1, RABGGTA, RABL6, RAC2, RACK1, RAD1, RAD17, RAD21, RAD23B, RAD51L3-RFFL,
RAD9B, RADX, RAE1, RAET1E, RAI14, RALB, RALGAPB, RALGDS, RALGPS2, RAMAC, RANBP1, RANBP10, RAP1B, RAP1GAP2, RAP1GDS1, RAP2B, RAPGEF4, RAPGEF5, RAPGEFL1, RAPH1, RASA3, RASA4B, RASEF, RASGRP1, RASSF5,
RASSF6, RASSF9, RB1, RBBP4, RBBP8, RBBP9, RBCK1, RBIS, RBL1, RBM11, RBM12B, RBM14, RBM19, RBM28, RBM3, RBM33, RBM47, RBM48, RBM8A, RBMX2, RBP4, RBPMS, RBPMS2, RCC1L, RCCD1,
RCL1, RCN1, RCN2, RDH10, RDH11, RDH14, RDM1, RDX, RECQL4, REEP1, REEP5, REEP6, RELA, RELL1, RELT, RERG, RETREG1, RETSAT, REXO2, RFC1, RFPL4A, RFWD3, RFX5, RFXAP, RGL2,
RGMB, RGS10, RGS17, RGS2, RGS3, RGS7, RHBDD2, RHD, RHEB, RHNO1, RHOA, RHOBTB1, RHOBTB3, RHOT1, RHOU, RHPN2, RIBC2, RIC8A, RICTOR, RILPL2, RIMBP3B, RIMOC1, RIMS2, RIN1, RIN2,
RINL, RIOK2, RIOX2, RIPK4, RIPOR1, RIPPLY3, RIT1, RMDN2, RMDN3, RMND5A, RNASE4, RNASE7, RNASEH1, RNASEH2C, RNASEK, RNASET2, RNF10, RNF113A, RNF114, RNF123, RNF125, RNF128, RNF130, RNF14, RNF141,
RNF144B, RNF149, RNF157, RNF170, RNF2, RNF20, RNF207, RNF208, RNF213, RNF216, RNF217, RNF38, RNF43, RNF44, RNF5P1, RNFT1, RNPC3, RNPEP, RNPS1, RNU5E-1, ROBO1, ROBO4, ROCK2, ROR1, RP2,
RP9, RP9P, RPA1, RPA2, RPAP3, RPF2, RPL10, RPL12, RPL12P38, RPL15, RPL22L1, RPL23AP53, RPL27A, RPL28, RPL29, RPL31, RPL32P3, RPL36A, RPL39L, RPL4, RPL7A, RPL7L1, RPL8, RPLP1, RPLP2,
RPN1, RPN2, RPRD1A, RPRD2, RPS13, RPS15, RPS20P27, RPS23, RPS24, RPS26, RPS26P11, RPS27, RPS29, RPS4X, RPS6KA1, RPS6KA2, RPS6KB1, RPS7, RPUSD3, RRAGA, RRAGD, RRAS, RREB1, RRM2, RRM2B,
RRP15, RSAD1, RSAD2, RSKR, RSL1D1, RSPH9, RSPRY1, RSRP1, RTCB, RTF2, RTL8A, RTL8C, RUFY1, RUFY3, RUNX2, RUSC1, RUSC2, RUSF1, RWDD2B, RXRA, RXYLT1, RYR2, S100A14, S100A8, S100PBP,
SAAL1, SACK1A, SACK1D, SACK1F, SACK1G, SACK1H, SAFB2, SALL4, SAMD1, SAMD5, SAMD8, SAMM50, SAR1A, SAR1B, SARS1, SARS2, SART3, SASH1, SAT1, SATB1, SATB2, SAV1, SBNO2, SCAF11, SCAF8,
SCAMP5, SCARA3, SCARNA17, SCD5, SCEL, SCIN, SCN8A, SCNM1, SCNN1G, SCO1, SCPEP1, SCYL2, SCYL3, SDC1, SDC4, SDCBP, SDCCAG8, SDF4, SDHAF2, SDHAF4, SDHAP2, SDHB, SDHD, SDK2, SEC11C,
SEC14L1, SEC14L1P1, SEC16A, SEC22B, SEC22C, SEC23B, SEC24C, SEC31B, SEC61A1, SEC61G, SEC62, SECISBP2, SEL1L3, SELENOP, SELENOT, SELENOW, SEMA3A, SEMA3D, SEMA3E, SEMA3F, SEMA4A, SENP2, SENP3, SEPSECS, SEPTIN11,
SEPTIN14P20, SEPTIN2, SEPTIN8, SERINC2, SERINC3, SERINC5, SERPINB13, SERPINB2, SERPINB3, SERPINB6, SERPINB7, SERPINB8, SERPINE1, SERPINE2, SERPINF1, SERPINH1, SESN3, SETD3, SETD5, SETD7, SETD9, SETDB1, SF3B2, SF3B3, SF3B5,
SF3B6, SFI1, SFN, SFSWAP, SFT2D3, SFXN1, SFXN2, SFXN3, SGCB, SGK1, SGPL1, SGSM2, SGTB, SH2B3, SH2D1A, SH2D3C, SH2D4A, SH3BP2, SH3BP4, SH3BP5, SH3BP5L, SH3GLB2, SH3KBP1, SH3TC2, SHANK2,
SHC1, SHISA5, SHOC1, SHPK, SHROOM2, SHROOM3, SHTN1, SIAE, SIK1, SIK2, SIK3, SIKE1, SIM2, SIMC1, SINHCAF, SIPA1L2, SIRAL1, SIRT2, SIX1, SIX4, SKP1, SKP2, SLAIN1, SLAMF7, SLC10A7,
SLC12A2, SLC12A4, SLC12A7, SLC15A2, SLC15A4, SLC16A1, SLC16A12, SLC16A13, SLC16A14, SLC16A2, SLC16A7, SLC1A3, SLC1A4, SLC1A5, SLC22A3, SLC22A5, SLC23A2, SLC25A11, SLC25A12, SLC25A14, SLC25A15, SLC25A19, SLC25A21, SLC25A23, SLC25A24,
SLC25A3, SLC25A33, SLC25A37, SLC25A4, SLC25A43, SLC25A46, SLC25A5, SLC25A51, SLC25A53, SLC26A2, SLC27A2, SLC27A3, SLC29A3, SLC2A1, SLC2A10, SLC2A11, SLC2A12, SLC2A4RG, SLC2A5, SLC2A6, SLC2A9, SLC30A5, SLC35A2, SLC35A4, SLC35A5,
SLC35B1, SLC35B2, SLC35D1, SLC35D2, SLC35E1, SLC35E2A, SLC35E2B, SLC35E3, SLC35F2, SLC35H1, SLC37A2, SLC38A1, SLC38A2, SLC38A4, SLC38A6, SLC38A9, SLC39A1, SLC39A10, SLC39A14, SLC39A8, SLC3A2, SLC41A2, SLC44A3, SLC44A5, SLC46A3,
SLC47A1, SLC47A2, SLC49A4, SLC4A11, SLC4A4, SLC4A7, SLC50A1, SLC5A3, SLC5A6, SLC66A3, SLC67A1-AS, SLC6A10P, SLC6A11, SLC6A14, SLC6A6, SLC6A8, SLC71A1, SLC71A2, SLC7A1, SLC7A11, SLC7A2, SLC7A5, SLC7A6OS, SLC7A8, SLC8A1,
SLC8B1, SLC9A2, SLC9A6, SLC9B2, SLC9D1, SLCO1B3, SLCO1B7, SLCO2A1, SLCO3A1, SLCO4A1, SLFN11, SLFN13, SLIRP, SLIT3, SLITRK6, SLPI, SLX1A-SULT1A3, SLX9, SMAD2, SMAD3, SMAD6, SMAD7, SMAD9, SMARCA1, SMARCA2,
SMARCAL1, SMC1A, SMC1B, SMC4, SMC6, SMCHD1, SMCO4, SMG6, SMIM14, SMIM7, SMIM8, SMN2, SMOX, SMPDL3A, SMTN, SMYD5, SNAI2, SNAPC3, SNCA, SNCG, SND1, SNHG32, SNORA13, SNORA21, SNORA25,
SNORA2B, SNORA4, SNORA40, SNORA52, SNORA67, SNORA69, SNORA70, SNORA70F, SNORA71C, SNORD104, SNORD116-1, SNORD116-14, SNORD116-15, SNORD116-20, SNORD116-21, SNORD116-22, SNORD116-23, SNORD116-24, SNORD116-27, SNORD116-29, SNORD116-9, SNORD117, SNORD14C, SNORD14E, SNORD32B,
SNORD41, SNORD49B, SNORD53, SNORD56, SNORD57, SNORD63, SNORD72, SNORD8, SNRK, SNRNP48, SNRPE, SNTB1, SNTB2, SNU13, SNW1, SNX10, SNX11, SNX14, SNX16, SNX2, SNX29, SNX29P1, SNX30, SNX33, SNX6,
SOAT1, SOCS2, SOCS6, SOCS7, SOD2, SOHLH2, SORBS1, SORBS2, SORL1, SORT1, SOWAHC, SOX15, SOX2, SOX5, SOX9, SP3, SP4, SPACDR, SPANXA2, SPARC, SPART, SPAST, SPATA18, SPATA24, SPATA7,
SPATS2L, SPCS3, SPECC1, SPEN, SPESP1, SPG21, SPIN1, SPIN2B, SPINK5, SPINT1, SPMIP4, SPNS2, SPOCD1, SPOP, SPOUT1, SPPL2A, SPPL2B, SPPL3, SPRED1, SPRED2, SPRR3, SPRYD3, SPRYD4, SPTAN1, SPTBN1,
SPTSSB, SQLE, SQSTM1, SRC, SRD5A1, SREBF1, SREBF2, SRGAP1, SRGAP2, SRGAP2B, SRI, SRP68, SRP9, SRPRB, SRPX, SRPX2, SRR, SRRD, SRRM2, SRSF1, SRSF10, SRSF2, SRSF7, SRSF8, SRSF9,
SSBP2, SSBP3, SSH3, SSPN, SSR1, SSR2, SSR4, SSU72, ST13P4, ST14, ST3GAL1, ST3GAL2, ST3GAL3, ST3GAL4, ST3GAL5, ST6GAL1, ST6GALNAC1, ST6GALNAC2, ST6GALNAC5, STAG2, STAG3L2, STAM, STAMBP, STAP2, STARD13,
STARD5, STARD8, STAT1, STAT4, STAT5A, STAT6, STAU1, STBD1, STEEP1, STIM1, STING1, STK10, STK16, STK17A, STK17B, STK26, STK3, STK35, STK38L, STK39, STK40, STMN1, STOM, STON1-GTF2A1L, STON2,
STPG1, STRA6, STRAP, STRIP1, STRIP2, STRN, STRN3, STX12, STX2, STX3, STX4, STX5, STX8, STXBP1, STXBP2, STXBP4, STYK1, STYXL1, SUB1, SUCLG1, SUCLG2, SUDS3, SUGP1, SULT1A2, SULT2A1,
SULT2B1, SUMO3, SUN1, SUPT20H, SUPT4H1, SUPT6H, SURF2, SUSD1, SVIL, SWAP70, SWSAP1, SYAP1, SYBU, SYCE1L, SYCE2, SYCP2, SYDE2, SYK, SYNC, SYNDIG1, SYNE1, SYNJ2, SYNM, SYNPO2, SYPL1,
SYS1-DBNDD2, SYT1, SYT17, SYT8, TACC2, TACC3, TACO1, TACSTD2, TAF1, TAF15, TAF1B, TAF5, TAF6, TAF9B, TALDO1, TANC2, TANGO6, TANK, TAOK3, TAP1, TAPBP, TAPBPL, TARS1, TARS3, TAS2R38,
TAS2R4, TASP1, TAX1BP3, TBC1D1, TBC1D14, TBC1D15, TBC1D19, TBC1D2, TBC1D20, TBC1D22A, TBC1D22B, TBC1D23, TBC1D31, TBC1D32, TBC1D5, TBC1D8, TBC1D9, TBC1D9B, TBCA, TBCCD1, TBCD, TBL1X, TBL1XR1, TBXAS1, TCAF2,
TCEA1, TCEA2, TCEA3, TCEAL6, TCEAL8, TCEANC, TCERG1, TCF25, TCF4, TCF7L1, TCF7L2, TCHP, TCIRG1, TCP1, TCP11L1, TCTA, TCTN2, TDG, TDP1, TDRD7, TDRKH, TEAD3, TEC, TECPR2, TENM3,
TENT4A, TENT5A, TEP1, TERF2, TESK2, TET1, TEX10, TEX261, TFAP2A, TFAP2C, TFB2M, TFIP11, TFPT, TFRC, TGFA, TGFB1I1, TGFB2, TGFBI, TGIF1, TGIF2, TGM1, THADA, THAP12, THAP3, THAP9-AS1,
THBD, THG1L, THOC1, THOC2, THOC5, THRB, THSD1, THYN1, TIA1, TIAM1, TIFA, TIGD2, TIGD6, TIMCC, TIMELESS, TIMM22, TIMM50, TIMM8A, TIMM8B, TIMP2, TIMP3, TINCR, TIPARP, TIPE1, TJP1,
TJP2, TKT, TLCD3A, TLDC2, TLE1, TLE3, TLE4, TLN1, TLN2, TLNRD1, TM2D1, TM4SF1, TM4SF19, TM7SF2, TM7SF3, TM9SF3, TMBIM1, TMCC1, TMED5, TMED8, TMEFF1, TMEM106B, TMEM107, TMEM117, TMEM120A,
TMEM120B, TMEM123, TMEM126A, TMEM134, TMEM135, TMEM139, TMEM141, TMEM143, TMEM14B, TMEM14C, TMEM150A, TMEM154, TMEM170A, TMEM179B, TMEM18, TMEM184A, TMEM184B, TMEM184C, TMEM192, TMEM203, TMEM230, TMEM231, TMEM234, TMEM245, TMEM25,
TMEM254, TMEM258, TMEM260, TMEM267, TMEM35B, TMEM40, TMEM41A, TMEM45A, TMEM45B, TMEM51, TMEM52B, TMEM54, TMEM59, TMEM60, TMEM63B, TMEM63C, TMEM67, TMEM68, TMEM69, TMEM9, TMEM92, TMEM97, TMEM9B, TMLHE, TMPO,
TMPRSS3, TMPRSS4, TMSB4X, TMT1A, TMTC1, TMTC4, TMX1, TMX2-CTNND1, TMX4, TNC, TNFAIP2, TNFAIP3, TNFRSF10A, TNFRSF10B, TNFRSF21, TNFSF10, TNFSF15, TNFSF4, TNIK, TNIP1, TNNI2, TNNT1, TNRC6B, TNS2, TNS3,
TNS4, TNXB, TOB1, TOB2, TOGARAM1, TOM1L1, TOM1L2, TOMM22, TOMM40, TOMM6, TOMM70, TOP1, TOP1MT, TOP3A, TOR1A, TOR1AIP1, TOR1B, TOR3A, TOR4A, TOX, TP53I11, TP53I3, TP53INP1, TP53RK, TP53TG3B,
TP63, TP73, TPBG, TPCN1, TPD52L2, TPGS2, TPH1, TPK1, TPM1, TPM2, TPM4, TPMT, TPRG1, TPRG1L, TPRKB, TPRXL, TPST2, TPTE2P3, TPX2, TRA2A, TRA2B, TRADD, TRAF2, TRAF3IP2, TRAF7,
TRAM1, TRAPPC11, TRAPPC12, TRAPPC2, TRAPPC9, TRERF1, TRIB1, TRIB2, TRIM16L, TRIM2, TRIM22, TRIM24, TRIM27, TRIM29, TRIM32, TRIM36, TRIM38, TRIM45, TRIM5, TRIM52, TRIM56, TRIM59, TRIM6-TRIM34, TRIM7, TRIM74,
TRIM8, TRIP10, TRIP12, TRIP13, TRMT10B, TRMT10C, TRMT112, TRMT1L, TRMT2B, TRMT5, TRMT6, TRNAU1AP, TRPC1, TRPM4, TRPS1, TRPV6, TRRAP, TRUB1, TSC1, TSC22D1, TSFM, TSG101, TSHB, TSHZ1, TSHZ2,
TSKU, TSLIG2, TSLIG3B, TSPAN1, TSPAN13, TSPAN14, TSPAN3, TSPAN5, TSPAN6, TSPAN7, TSPYL1, TSPYL2, TSPYL4, TST, TSTD1, TTC12, TTC21A, TTC27, TTC31, TTC39C, TTC8, TTC9, TTC9C, TTLL5, TTLL7,
TTPAL, TUB, TUBA1C, TUBA4A, TUBAL3, TUBD1, TUBG2, TUBGCP4, TUBGCP5, TUFT1, TUG1, TULP3, TUSC3, TUT7, TWF1, TWF2, TWIST2, TXLNA, TXN, TXNDC11, TXNDC17, TXNIP, TXNL4A, TXNL4B, TXNRD1,
TYMS, TYMSOS, TYW3, UBA2, UBAP2, UBASH3B, UBE2A, UBE2B, UBE2C, UBE2E4P, UBE2G1, UBE2L6, UBE2NL, UBE2Q2P2, UBE2T, UBE3A, UBE3B, UBE4A, UBE4B, UBL3, UBL4A, UBL7, UBN1, UBQLN1, UBQLN2,
UBR2, UBR4, UBTF, UBXN11, UBXN2A, UBXN4, UBXN7, UCA1, UCHL1, UCK2, UCP2, UFC1, UFD1, UGCG, UGDH, UGT1A3, UGT8, ULBP3, ULK2, UMPS, UNC119B, UNC13D, UNC93B1, UNKL, UPF3A,
UPK3B, UPK3BL1, UPP2, UQCRC2, UQCRFS1, UQCRQ, USE1, USF1, USF3, USP11, USP14, USP21, USP26, USP28, USP3, USP34, USP39, USP40, USP42, USP5, USP54, USP9X, UTP11, UTP14A, UTP15,
UTP20, UTP3, UTP6, UTRN, UXT, VAC14, VAMP2, VAMP3, VAMP7, VAT1, VAV2, VAV3, VCF1, VDAC1, VEGFA, VEGFC, VEZF1, VGLL3, VHL, VIPAS39, VLDLR, VMA12, VMA21, VOPP1, VPS16,
VPS18, VPS26C, VPS29, VPS35L, VPS41, VPS4A, VPS4B, VPS52, VPS53, VPS8, VRK2, VSIG1, VTA1, VTI1B, WASF3, WASHC2A, WASL, WBP11, WBP11P1, WBP2, WBP2NL, WBP4, WDCP, WDFY1, WDFY3-AS2,
WDPCP, WDR11, WDR26, WDR31, WDR36, WDR41, WDR43, WDR45, WDR45B, WDR54, WDR59, WDR70, WDR76, WDR81, WDR90, WLS, WNT10A, WNT7A, WNT7B, WRNIP1, WSB2, WTAP, WWC1, WWC3, WWOX,
WWP2, WWTR1, XDH, XIAP, XK, XKR9, XPC, XPNPEP1, XPOT, XRCC4, XRCC6, XXYLT1, YAF2, YAP1, YARS2, YBX3, YEATS4, YES1, YIPF4, YIPF6, YKT6, YPEL1, YPEL2, YPEL5, YTHDC2,
YWHAB, YWHAE, YWHAG, YWHAQP8, ZBED10P, ZBED6, ZBTB10, ZBTB25, ZBTB26, ZBTB33, ZBTB35, ZBTB38, ZBTB44, ZBTB45, ZBTB6, ZC3H14, ZC3H3, ZC3H6, ZC3H7A, ZC3HC1, ZCCHC9, ZCRB1, ZCWPW1, ZDHHC12, ZDHHC2,
ZDHHC21, ZDHHC3, ZDHHC4, ZER1, ZFAND6, ZFAS1, ZFC3H1, ZFHX3, ZFP1, ZFP36L1, ZFP36L2, ZFP90, ZFR, ZFTRAF1, ZFX, ZFYVE1, ZFYVE21, ZHX1-C8orf76, ZHX2, ZHX3, ZKSCAN1, ZMIZ1, ZMIZ2, ZMPSTE24, ZMYM1,
ZMYND15, ZMYND19, ZMYND8, ZNF101, ZNF114, ZNF117, ZNF14, ZNF16, ZNF165, ZNF169, ZNF18, ZNF185, ZNF19, ZNF212, ZNF215, ZNF232, ZNF235, ZNF251, ZNF252P, ZNF264, ZNF274, ZNF275, ZNF30, ZNF317, ZNF319,
ZNF32, ZNF320, ZNF321P, ZNF326, ZNF331, ZNF33B, ZNF341, ZNF343, ZNF346, ZNF362, ZNF367, ZNF37BP, ZNF382, ZNF394, ZNF426, ZNF430, ZNF436-AS1, ZNF440, ZNF45, ZNF460, ZNF462, ZNF473, ZNF48, ZNF483, ZNF484,
ZNF488, ZNF490, ZNF506, ZNF512, ZNF512B, ZNF514, ZNF516, ZNF519, ZNF527, ZNF532, ZNF544, ZNF546, ZNF548, ZNF550, ZNF556, ZNF558, ZNF561, ZNF566, ZNF572, ZNF581, ZNF592, ZNF599, ZNF607, ZNF608, ZNF614,
ZNF621, ZNF622, ZNF624, ZNF625-ZNF20, ZNF639, ZNF641, ZNF649, ZNF655, ZNF674, ZNF699, ZNF703, ZNF704, ZNF708, ZNF717, ZNF718, ZNF740, ZNF75A, ZNF763, ZNF767P, ZNF785, ZNF789, ZNF793, ZNF813, ZNF816-ZNF321P, ZNF827,
ZNF91, ZNRF1, ZPR1, ZRSR2P1, ZSCAN25, ZSCAN29, ZSCAN30, ZSCAN31, ZSWIM1, ZSWIM3, ZSWIM8, ZXDB, ZYX, ZZEF1

Study: GSE21129
